BARD1
Homo sapiens, Harmonizome dataset CM4AI KOLF21J CRISPRi Gene Perturbation Atlas

BRCA1 associated RING domain 1. This gene encodes a protein which interacts with the N-terminal region of BRCA1. In addition to its ability to bind BRCA1 in vivo and in vitro, it shares homology with the 2 most conserved regions of BRCA1: the N-terminal RING motif and the C-terminal BRCT domain. The RING motif is a cysteine-rich sequence found in a variety of proteins that regulate cell growth, including the products of tumor suppressor genes and dominant protooncogenes. This protein also contains 3 tandem ankyrin repeats. The BARD1/BRCA1 interaction is disrupted by tumorigenic amino acid substitutions in BRCA1, implying that the formation of a stable complex between these proteins may be an essential aspect of BRCA1 tumor suppression. This protein may be the target of oncogenic mutations in breast or ovarian cancer. Multiple alternatively spliced transcript variants encoding different isoforms have been found for this gene. [provided by RefSeq, Sep 2013] (NCBI Entrez Gene Database, 580)

Set type: gene perturbation
Association: gene-gene perturbation associations by differential expression of gene A following perturbation of gene B
Measurement: gene expression by RNA-seq

Increased expression (194):
C5AR1, DNAAF1, FMO1, PROC, TNFSF13, TMEM139, ANKFN1, CAGE1, SERTM1, CYP2C18, CD1D, SCIMP, CLDN34, CELF6, LRTM3, KCNJ10, ACTL8, DUSP9, BRINP3, MESP1, ZNF750, MYO1G, FAM187B, RPH3A, CTXND1,
OR52A1, HEATR9, TMC3, HLA-DPA1, SLC46A1, RPEL1, NXPH3, TMEM225, CD93, SOX1, MYO1A, MOCS2, BMP3, GADL1, GPR20, LCN12, KCNE3, COPZ2, C8orf48, ATOH8, PPP1R1C, OR2B6, PCDHB4, BMP2, PLIN4,
CYTIP, PI15, TMPRSS11A, C20orf202, RHCG, VN1R1, SAPCD1, RAG2, ELFN2, PHF24, LOC122539214, MATCAP2, RNF227, SPACDR, ODAPH, SEPTIN12, UBE2L5, GLYATL1B, H4C12, ASB5, XKR3, GPR37L1, TPBGL, ELAVL4, ATP13A4,
TMEM229A, ACOT1, SLC35D3, OLAH, ULBP1, TMEM235, RBM44, VCX3B, GDF6, ABCA8, C15orf62, SPATC1, BHLHE41, H3C13, SLC22A9, MT1M, TFAP2A, TMEM132D, TMEM132E, SHOX2, OR56A3, EFCAB3, C11orf91, CLRN1, MORC1,
STAB1, POTEJ, FITM1, CMPK2, ACKR2, SHOX, PRSS51, SERPIND1, DIABLO, OLFML1, ADAM2, SULT2A1, TSPAN16, RIPK3, GPR142, PLA2G2C, PLA2G2A, GJC2, BHLHA15, GOLGA8T, INSL3, CAPSL, SIGIRR, HKDC1, NRIP2,
KLK14, EGR1, FAM135B, SAMD9, FCRLB, LRRC24, TDO2, LHX1, SLC10A4, DCST2, TAS2R46, GAD2, CEACAM21, ZNF804A, OR14A2, DNAH1, MSANTD1, HIGD1C, HSD17B13, NPR3, GPAT2, CD8A, CHAD, TMEM184A, FAT4,
MMADHC, RNF103, GNPNAT1, R3HDM1, ENTPD4, GEMIN7, SLC34A2, PVALEF, LONRF2, GDE1, UTS2B, KCNQ2, COL12A1, GPS2, RPS11, CD151, CTDSP2, CASP7, RAB11FIP5, OBSCN, RBM3, TSNAX, IGSF9B, RPL22L1, DCAF17,
DNAL4, SARDH, EIF3F, FBLN1, TAP2, NUDT19, CUL5, LAP3, SCARB1, BPNT2, CNTROB, ZC3H3, CNTN4, GEMIN6, RTN2, TMEM256, RERE, ZC3H4, POLR2A

Decreased expression (112):
TNFAIP6, CYP46A1, SMIM24, TEPSIN, HELB, CHN1, GPR108, SLCO4C1, ZSCAN12, SLC6A15, CRB2, HEATR3, ACTG2, SAXO2, STAT5B, RPSA2, SPDYE10, NFAT5, GIPR, MTMR14, AMPH, ZNF319, ASAH2, MANSC4, JPH2,
VCX, FXYD2, MAFB, ADAD2, SLC2A7, TCF24, OR2A7, ZNF582, CHADL, SPATA31H1, HORMAD2, CNTNAP4, SHC2, SLC16A8, HNRNPA1L2, TMOD4, FAM209B, ZNF703, LCNL1, FBXO32, PKLR, CDHR4, CSRNP1, SLA2, IER5L,
NAP1L5, PLGLB1, AOC2, TMEM255B, UPK1B, SLC24A5, STOX1, ATG4B, DCAF15, ULK3, ISCA2, CFAP90, PROK2, FAM89A, OMG, LMOD1, RELT, SNORC, GCLC, ZNF563, USP4, ST3GAL4, MCTP1, LIN52, KCNIP2,
LPAR4, THAP10, SLC25A44, PYCR3, LSM8, ITGA7, SEC14L1, ZNF501, B3GALT5, BAMBI, DAG1, ANKLE2, SUPT4H1, GLB1, FNTB, LIN37, SLC25A26, SNX21, API5, ETV1, DHX40, RIF1, CYP27A1, CHST11, GAPDH,
SCN4A, PLIN5, GINM1, ABCG2, PPP1R36, VTA1, RBM33, ZRANB2, ANGPT1, TBC1D8, ITPR3, CARMIL1
